# Perturb_6829_KD_CDK11_SRP156201

Organism: Homo sapiens
Source: Harmonizome dataset PerturbAtlas Signatures of Differentially Expressed Genes for Gene Perturbations
Set type: gene perturbation
Association: gene-gene perturbation associations by differential expression of gene A following perturbation of gene B
Measurement: gene expression by RNA-seq

KD perturbation targeting CDK11 in HCT116 cell line (Study accession: SRP156201) (PerturbAtlas)

Increased expression (100):
ADAM12 AP3S1 SNCA XYLT1 FAM20A LDLRAD2 XRCC3 CDH17 ADAM21 ADAMTSL4 YIF1B DLEU7 GAS6 NFASC PLD4 TSHZ2 MNS1 C1QTNF7 CHTF18 ZFPM2 CNTN2 SLC25A29 BEST1 GRIA3 SDR39U1
SLC51A SERPINB1 LRFN4 POMGNT1 SEPTIN11 TMEM215 ARHGAP31 DNAAF3 NNAT UBN1 COG5 H3-3A SP3 RPRM GRIK1 CC2D2A CNGB3 UQCC3 PRH1 PAPPA GRM3 PLK5 PARM1 TSSK3 CPM
TTN PAX8 LRRTM2 KDM3A ATG12 CSKMT CPLX2 TMEM80 SLC14A1 RHOQ CRABP1 BBIP1 TFPI2 GLIPR1L1 SEPTIN4 MEP1B CDSN LIG3 MYO1F ZNF397 WDR24 MYO9A SATB1 CSPG4 COMMD9
AMT RGS13 FAM228B MLANA DMXL2 GNAT2 GABPB1 ZNF562 PSTK SETMAR GRIN2B CNNM2 LRCH4 KCTD4 NMNAT2 SIGLEC15 ARHGEF40 NMT1 FMO3 BAD SLC38A4 TTC39A RABL6 SLC60A2 ZSWIM7

Decreased expression (100):
- SLC16A4 (solute carrier family 16 member 4)
- STXBP5L (syntaxin binding protein 5L)
- KLC1 (kinesin light chain 1)
- ENOSF1 (enolase superfamily member 1)
- TRIM13 (tripartite motif containing 13)
- UBXN6 (UBX domain protein 6)
- ZNF276 (zinc finger protein 276)
- ATF7IP2 (activating transcription factor 7 interacting protein 2)
- MYO1E (myosin IE)
- FN1 (fibronectin 1)
- NOSTRIN (nitric oxide synthase trafficking)
- EXOSC9 (exosome component 9)
- DNAJC3 (DnaJ heat shock protein family (Hsp40) member C3)
- TRIM59 (tripartite motif containing 59)
- LRRC41 (leucine rich repeat containing 41)
- KIF7 (kinesin family member 7)
- LCORL (ligand dependent nuclear receptor corepressor like)
- MATCAP2 (microtubule associated tyrosine carboxypeptidase 2)
- P2RY14 (purinergic receptor P2Y14)
- CCL15 (C-C motif chemokine ligand 15)
- H2BC15 (H2B clustered histone 15)
- TPPP (tubulin polymerization promoting protein)
- INTS8 (integrator complex subunit 8)
- ASB18 (ankyrin repeat and SOCS box containing 18)
- MTFR1L (mitochondrial fission regulator 1 like)
- IGSF10 (immunoglobulin superfamily member 10)
- CCDC107 (coiled-coil domain containing 107)
- CHRNA3 (cholinergic receptor nicotinic alpha 3 subunit)
- CSNK1D (casein kinase 1 delta)
- FBXO11 (F-box protein 11)
- PAQR4 (progestin and adipoQ receptor family member 4)
- TMEM198 (transmembrane protein 198)
- WSB2 (WD repeat and SOCS box containing 2)
- FRMD5 (FERM domain containing 5)
- PTOV1 (PTOV1 extended AT-hook containing adaptor protein)
- ADCY3 (adenylate cyclase 3)
- CIMIP2A (ciliary microtubule inner protein 2A)
- GCC1 (GRIP and coiled-coil domain containing 1)
- SYNGR2 (synaptogyrin 2)
- JAM3 (junctional adhesion molecule 3)
- SLFNL1 (schlafen like 1)
- PHYKPL (5-phosphohydroxy-L-lysine phospho-lyase)
- RBM12B (RNA binding motif protein 12B)
- CEMP1 (cementum protein 1)
- CIRBP (cold inducible RNA binding protein)
- STK17A (serine/threonine kinase 17a)
- GRIN2C (glutamate ionotropic receptor NMDA type subunit 2C)
- ITFG2 (integrin alpha FG-GAP repeat containing 2)
- GTF3C3 (general transcription factor IIIC subunit 3)
- DIS3 (DIS3 exosome endoribonuclease and 3'-5' exoribonuclease)
- DMTF1 (cyclin D binding myb like transcription factor 1)
- FANCD2OS (FANCD2 opposite strand)
- OSBPL10 (oxysterol binding protein like 10)
- SLC19A1 (solute carrier family 19 member 1)
- ZNF750 (zinc finger protein 750)
- PKMYT1 (protein kinase, membrane associated tyrosine/threonine 1)
- TP53INP1 (tumor protein p53 inducible nuclear protein 1)
- RMDN3 (regulator of microtubule dynamics 3)
- FAM149B1 (family with sequence similarity 149 member B1)
- COX20 (cytochrome c oxidase assembly factor COX20)
- SYNC (syncoilin, intermediate filament protein)
- BMP6 (bone morphogenetic protein 6)
- GNB3 (G protein subunit beta 3)
- SGPP2 (sphingosine-1-phosphate phosphatase 2)
- KCNRG (potassium channel regulator)
- ABI2 (abl interactor 2)
- TMBIM4 (transmembrane BAX inhibitor motif containing 4)
- LAT2 (linker for activation of T cells family member 2)
- DIS3L (DIS3 like exosome 3'-5' exoribonuclease)
- FILIP1L (filamin A interacting protein 1 like)
- CTSB (cathepsin B)
- THBS3 (thrombospondin 3)
- IPPK (inositol-pentakisphosphate 2-kinase)
- DRC11 (dynein regulatory complex subunit 11)
- DCLRE1C (DNA cross-link repair 1C)
- RPS29 (ribosomal protein S29)
- POLG (DNA polymerase gamma, catalytic subunit)
- CLDN2 (claudin 2)
- P2RY12 (purinergic receptor P2Y12)
- MTRFR (mitochondrial translation release factor in rescue)
- SLC7A6OS (solute carrier family 7 member 6 opposite strand)
- ZNF654 (zinc finger protein 654)
- LRRC59 (leucine rich repeat containing 59)
- LGALS3 (galectin 3)
- KRT8 (keratin 8)
- GALNT7 (polypeptide N-acetylgalactosaminyltransferase 7)
- PINK1 (PTEN induced kinase 1)
- CLBA1 (clathrin binding box of aftiphilin containing 1)
- SERPINA10 (serpin family A member 10)
- ACAT2 (acetyl-CoA acetyltransferase 2)
- CREB1 (cAMP responsive element binding protein 1)
- HHLA2 (HHLA2 member of B7 family)
- GPR171 (G protein-coupled receptor 171)
- RUFY1 (RUN and FYVE domain containing 1)
- SPDYE3 (speedy/RINGO cell cycle regulator family member E3)
- DNAH11 (dynein axonemal heavy chain 11)
- MARCHF3 (membrane associated ring-CH-type finger 3)
- ITGAE (integrin subunit alpha E)
- TRAPPC4 (trafficking protein particle complex subunit 4)
- RETREG3 (reticulophagy regulator family member 3)
